Gene list: LJP005 HS578T 3H-dovitinib-3.33
Species: Homo sapiens
Database: Enrichr library LINCS L1000 Chem Pert
Set type: genes differentially expressed after treatment with a drug or compound
Resource: https://clue.io/

Up-regulated or higher (26):
- BAMBI (BMP and activin membrane bound inhibitor)
- CCND2 (cyclin D2)
- CHAC1 (ChaC glutathione specific gamma-glutamylcyclotransferase 1)
- CXADR (CXADR cell adhesion molecule)
- CXCL9 (C-X-C motif chemokine ligand 9)
- DAPK1 (death associated protein kinase 1)
- DDIT4 (DNA damage inducible transcript 4)
- DEFB1 (defensin beta 1)
- FGFR3 (fibroblast growth factor receptor 3)
- GADD45B (growth arrest and DNA damage inducible beta)
- GPC3 (glypican 3)
- ITGA6 (integrin subunit alpha 6)
- ITM2A (integral membrane protein 2A)
- LBH (LBH regulator of Wnt signaling pathway)
- MN1 (MN1 proto-oncogene, transcriptional regulator)
- NUPR1 (nuclear protein 1, transcriptional regulator)
- PPP1R3C (protein phosphatase 1 regulatory subunit 3C)
- RARRES2 (retinoic acid receptor responder 2)
- RGS1 (regulator of G protein signaling 1)
- RPS27L (ribosomal protein S27 like)
- SIK1 (salt inducible kinase 1)
- SPINK1 (serine peptidase inhibitor Kazal type 1)
- TMT1A (thiol methyltransferase 1A)
- TSC22D3 (TSC22 domain family member 3)
- WARS1 (tryptophanyl-tRNA synthetase 1)
- ZMAT3 (zinc finger matrin-type 3)

Down-regulated or lower (38):
EGR3, TNC, NT5E, EMP1, EREG, AREG, CCND1, SYT1, GLIPR1, IER3, PHLDA1, CSGALNACT1, FAM3C, PTX3, ASPH, LAPTM4B, DKK1, STX1A, CCL2, FABP4, PUF60, RGS4, VTCN1, NRP1, SVIL,
STC1, PLAU, DUSP6, PHLDA2, TSPYL5, CXCL8, LRRN3, POLE2, CYP1B1, SLC39A4, IFIT1, FOSL1, TLR4
